Gene set: oxyphenbutazone-6160
Species: Homo sapiens
Database: Harmonizome dataset CMAP Signatures of Differentially Expressed Genes for Small Molecules
Set type: small molecule perturbation
Association: gene-small molecule associations by differential expression of gene following small molecule perturbation
Measurement: gene expression by microarray

Increased expression (100):
ADTRP USF2 DNAJB1 DUSP26 DNAJA4 HOXA1 MAP3K6 KAT8 OXCT2 ZNF205 EXTL3 TBC1D19 GCLM IQSEC1 NR1I2 HSPA1L SP1 GIPR SH3GLB2 CLDN3 PRDX2 FERMT1 CDS1 KRT24 DOCK6
CREM RHBDD3 SLC24A1 DAB2 PIR NEK9 SLC17A7 ALDH7A1 CXCL2 DGKG GMPR CAP2 ATP9B LPCAT3 DMXL2 HTATIP2 ZNF460 TMCC1 OR10H1 CACNB4 H2AC18 PRLH SPTAN1 ZAP70 PCSK6
KCNAB1 GPR35 BAG3 MED25 BTN2A3P ADGRB1 SLC48A1 NDUFA2 HFE EMILIN2 NGF RAMP1 ALDH3A1 PROS1 COL11A2 SERPINH1 EFNA4 ADAMTSL4 TMPRSS6 DNMT3A MYO7A SPRR1A SPX DNAJB5 KIR2DS1
ACAN HSPA1A TP63 NUDT18 LPAR1 HMOX1 PLIN2 PMCHL1 SOCS1 PRPH SLC67A1-AS ARSD HSPA6 PLPPR4 HSPA4L EPS8L3 SLAMF7 MET SFTPB RHEB CNIH3 CLTA NQO1 BIN1 DTNA

Decreased expression (98):
A1CF, ADORA3, AMT, APOBEC1, AQP9, ARB2A, BMAL2, BTF3P12, CD1C, CDS2, CHM, CLEC4E, COLQ, CPVL, CRMP1, DCAF17, DHRS3, EEIG1, ELSPBP1, ERN2, EVL, FAM50B, FANCF, FBXL7, FOXRED2,
GABRA4, GABRR2, GATC, GJA1, GNL3LP1, GPC3, GTF2A1, GTF2I, HP, HTR1B, HYAL2, IDI2-AS1, IL1RAPL2, IL24, ITIH2, JHY, KCNMB1, KCNS1, KLF1, LAMP5, LOC157562, LRRK1, MAK, MAPK3, MED9,
MOCOS, MYL5, N4BP2L2-IT2, NOD2, NPIPB3, OCEL1, OMG, OR1G1, PACC1, PDE12, PIK3C2B, PMP22, PODNL1, RAB33A, RAB3A, RAC3, RAP1GAP2, RETN, RPP25, RTL8A, SHPK, SLC20A2, SLC44A1, SMAD5, SNX15,
SNX29P2, SPATA1, SPR, ST8SIA4, STAG3L4, TEX15, THBS3, TMEM212, TNFRSF8, TNS2, TRIM9, TRPV6, TSPAN32, TSPAN5, TWSG1, UPK3A, URB2, VNN2, ZCWPW1, ZKSCAN8, ZNF177, ZNF276, ZNF428
